# MGS194 Murine prim myoblast Sdc4 deficient muscle injury 12h v uninjured GSE38870

Organism: Mus musculus
Source: Enrichr library SysMyo Muscle Gene Sets
Set type: genes differentially expressed in disease samples or models against controls
Resource: http://sys-myo.rhcloud.com/

Down-regulated or lower (300):
Abca8a, Abcb1a, Abhd4, Acta2, Adh1, Afdn, Aldh2, Alg5, Anapc13, Ang, Apoe, Appl2, Aqp1, Arhgap11a, Arhgef6, Arl6ip4, Arsb, Asah1, Atp5if1, Atp5mf, AW112010, B3galnt1, B3glct, Bank1, Bloc1s1,
Blvrb, Bscl2, Bvht, C1qa, C1qb, C1qc, Calml4, Camp, Cav2, Cbr2, Ccdc90b, Ccl24, Ccl8, Cd209b, Cd209d, Cd209e, Cd209f, Cd209g, Cd302, Cd48, Cd74, Cd81, Cep63, Cfh, Chchd3,
Chrac1, Clec10a, Clec4a3, Cnih1, Cnpy2, Cnpy4, Cog7, Col1a2, Cops6, Coq2, Cpne3, Cpq, Cpsf1, Creg1, Crip1, Csf1r, Cst3, Ctsh, Cyp27a1, Dad1, Ddrgk1, Dhrs3, Dnajb14, Dnajc15, Dnase1l1,
Dpy30, Dpysl2, Dusp22, Ech1, Eci2, Ehd4, Ei24, Emc10, Enpep, Ephx1, Evi5, Fam50a, Fap, Fbp1, Fcgrt, Fcna, Fcrl2, Fgd5, Fh1, Fhl1, Fkbp1b, Fmod, Fnbp1l, Folr2, Gas6,
Gbp7, Glo1, Gltp, Glud1, Gm19810, Gpi1, Gpihbp1, Gpr155, Gpr160, Grcc10, Gstm1, Gstt1, H2-Aa, H2-DMa, H2-DMb1, H2-Eb1, Hacd4, Hal, Hexa, Hfe, Higd2a, Hint2, Hpgd, Hsd17b10, Hsd17b4,
Iah1, Icam2, Idh3g, Idnk, Ifi27l2a, Ifi30, Ifih1, Ifit1, Ift25, Igf1, Imp3, Igfbp4, Ighm, Iigp1, Ikbip, Itm2b, Jpt1, Jun, Kcna5, Kif26a, Kiz, Klhl17, Klhl5, Klhl6, Lgals1,
Lmo2, Lsm14b, Lst1, Ltf, Lxn, Ly6e, Ly86, Lyve1, Mamdc2, Man2a2, Man2b1, Marchf1, Mcub, Meox2, Mettl23, Mettl28, Mfsd11, Mgl2, Mgst1, Milr1, Mndal, Mrpl11, Mrpl30, Mrpl58, Ms4a6b,
Ms4a7, Naa38, Nagk, Ndufa12, Ndufa13, Ndufa2, Ndufb10, Ndufb8, Ndufs6, Ndufs7, Ndufs8, Ndufv1, Ndufv3, Ngp, Ear2, Nrep, Nrp1, Nsmf, Nxpe4, Ogn, Oxct1, Pals2, Pcbd2, Pdcd4, Pdgfc,
Pepd, Phf11d, Phxr1, Pigh, Pigp, Pik3r6, Pink1, Pld4, Pltp, Polb, Rbp7, Polr2g, Polr2i, Prdx2, Prom1, Pros1, Ptgs1, Ptpn18, Rasgrp3, Rbm10, Rexo4, Rgs10, Rgs18, Rhob, Rilpl1, Rassf4,
Rnase2a, Rnase4, Rnase6, Rnaseh2c, Rp9, Rpl14, Rps14, Rtca, Rufy1, Cd36, Sdha, Selenbp1, Selenop, Selenow, Sesn1, Sfxn3, Sil1, Slamf9, Slc18b1, Slirp, Smpd1, Smpdl3a, Snord14e, Snx17, Sord,
Sptssa, Stard8, Stx4a, Sult1a1, Surf1, Tcn2, Tek, Tifa, Timd4, Timm44, Timp4, Tmed10, Tmed3, Tmem140, Tmem176a, Tmem176b, Tmem184c, Tmem204, Tmem205, Tmem256, Tmem50a, Tmem71, Tnfaip8l2, Tppp3, Tprg1l,
Trf, Trim41, Tslp, Tspan13, Tstd2, Ubl3, Uqcc2, Uqcc5, Urod, Use1, Vdac1, Vkorc1, Vsig4, Vwf, Was, Washc3, Wdr11, Wdr3, Zdhhc14, Zfp110, Zfp706, Zfp764, Zmpste24, Zscan26

Study: GSE38870
